# CPC019 PC3 6H-BRD-K46373671-10.0

Organism: Homo sapiens
Source: Enrichr library LINCS L1000 Chem Pert
Set type: genes differentially expressed after treatment with a drug or compound
Resource: https://clue.io/

Up-regulated or higher (46):
- ARMC1 (armadillo repeat containing 1)
- HCN2 (hyperpolarization activated cyclic nucleotide gated potassium and sodium channel 2)
- PHGDH (phosphoglycerate dehydrogenase)
- CA14 (carbonic anhydrase 14)
- SMNDC1 (survival motor neuron domain containing 1)
- CCDC33 (coiled-coil domain containing 33)
- EHMT1 (euchromatic histone lysine methyltransferase 1)
- CCL5 (C-C motif chemokine ligand 5)
- GCLC (glutamate-cysteine ligase catalytic subunit)
- FBXO9 (F-box protein 9)
- AP1M2 (adaptor related protein complex 1 subunit mu 2)
- ESYT1 (extended synaptotagmin 1)
- MTERF3 (mitochondrial transcription termination factor 3)
- NALF2 (NALCN channel auxiliary factor 2)
- CA4 (carbonic anhydrase 4)
- APOE (apolipoprotein E)
- AMACR (alpha-methylacyl-CoA racemase)
- PTK2B (protein tyrosine kinase 2 beta)
- ASMTL (acetylserotonin O-methyltransferase like)
- HNRNPH3 (heterogeneous nuclear ribonucleoprotein H3)
- CRY2 (cryptochrome circadian regulator 2)
- ADAR (adenosine deaminase RNA specific)
- CARMIL1 (capping protein regulator and myosin 1 linker 1)
- CDC40 (cell division cycle 40)
- HSD17B11 (hydroxysteroid 17-beta dehydrogenase 11)
- ATXN2L (ataxin 2 like)
- GFAP (glial fibrillary acidic protein)
- EIF1AX (eukaryotic translation initiation factor 1A X-linked)
- LDB1 (LIM domain binding 1)
- ARFRP1 (ARF related protein 1)
- NAV2 (neuron navigator 2)
- NNT (nicotinamide nucleotide transhydrogenase)
- COPZ2 (coat protein complex I subunit zeta 2)
- ATF1 (activating transcription factor 1)
- DUSP22 (dual specificity phosphatase 22)
- BHLHE40 (basic helix-loop-helix family member e40)
- HDAC6 (histone deacetylase 6)
- HEMK1 (HemK methyltransferase 1, mitochondrial release factors N(5)-glutamine)
- NOS3 (nitric oxide synthase 3)
- LRPAP1 (LDL receptor related protein associated protein 1)
- ACSBG1 (acyl-CoA synthetase bubblegum family member 1)
- CLN8 (CLN8 transmembrane ER and ERGIC protein)
- CTNNA1 (catenin alpha 1)
- ADH5 (alcohol dehydrogenase 5 (class III), chi polypeptide)
- ALG8 (ALG8 alpha-1,3-glucosyltransferase)
- CDK17 (cyclin dependent kinase 17)

Down-regulated or lower (15):
- AGR2 (anterior gradient 2, protein disulphide isomerase family member)
- ALDH9A1 (aldehyde dehydrogenase 9 family member A1)
- ALMS1 (ALMS1 centrosome and basal body associated protein)
- CLEC1B (C-type lectin domain family 1 member B)
- CSNK1A1 (casein kinase 1 alpha 1)
- CYP1A1 (cytochrome P450 family 1 subfamily A member 1)
- ECD (ecdysoneless cell cycle regulator)
- FAM120A (family with sequence similarity 120 member A)
- GABRA4 (gamma-aminobutyric acid type A receptor subunit alpha4)
- IFNA2 (interferon alpha 2)
- KRT5 (keratin 5)
- MMP1 (matrix metallopeptidase 1)
- ZWINT (ZW10 interacting kinetochore protein)
- ZXDB (zinc finger X-linked duplicated B)
- ZXDC (ZXD family zinc finger C)
